Organism: Homo sapiens
Source: Harmonizome dataset LINCS L1000 CMAP Chemical Perturbation Consensus Signatures
Set type: small molecule perturbation
Association: gene-small molecule associations by differential expression of gene following small molecule perturbation
Measurement: gene expression by L1000 assay

Increased expression (411):
PYCR1, ICAM4, KSR1, NKX2-1, SFTPD, S1PR2, SAA3P, MGAT5, CACNA2D2, LAMP3, FNDC8, TBX4, SCGB1A1, RPIA, DKK4, SSTR5, WSCD1, VWA1, GYPE, TIMM22, GDF11, VCX2, PGC, TMCO1, REXO5,
FOXC2, NIPAL3, JAG2, CAVIN2, HIGD1B, SFTPB, PYGO1, ASPSCR1, TP73, HSD17B10, ADRB1, NTN3, FGF3, EMC1, SOX1, TSPO2, B3GAT3, VWF, LIM2, TSPAN32, MMP16, ZDHHC18, FN3K, CCDC70, SLC16A3,
ZNF702P, KCNQ4, LAPTM4B, PRMT8, DNAAF8, PVR, FAT2, AKAP4, ESM1, POU3F4, LFNG, SFTPA2, MYH4, ZNF576, SCNN1B, SRR, CHRNA4, FGF17, CYP2A13, CHRNE, OTUD7B, CISD1, ACHE, C11orf21, BCAT2,
CLPB, SHB, OR7C1, FEZ1, ARHGAP22, OXT, SEMA4F, MECOM, TEX28, SAE1, LBX1, TEX13A, SLC18A3, CDX4, LIMA1, PDE1B, TAL1, SLC7A2, PFKM, HIC1, GIPC1, JMJD7, FOXRED2, ARHGEF26, UCP1,
VSX1, BLVRB, TM7SF3, LBR, GPR135, ACSF2, DHCR24, IRGC, NECAB3, CRYBB3, HMGA2, FOXA1, BCL7B, GPR31, SHH, TRH, TSSK1B, HBQ1, DRAP1, SLC38A12, MAL, RRAD, GAD1, GABRA3, QPRT,
MPZL2, CYP2F1, MUC4, MBL1P, WSCD2, CHIA, GPR25, NIN, NEU2, RAC3, KLF1, GRIK4, MATN3, UBA7, GSC2, UPK2, ESRRB, TMC6, SCN7A, H3-3B, SSX3, ETV2, EXOSC1, MAPK4, GRIA4,
MTNR1B, TPM1, PCYT1A, FOXK2, SPOUT1, SEMA7A, DNAJC8, DUOX1, CNDP2, DDX52, DOLK, FOXD3, EEF1AKMT2, ANGPT4, PSEN2, OR2F2, MUC1, OTOF, TNFRSF10C, TECTA, SLC26A4, CSPG4, SGCA, NACA2, VIPR1,
CASS4, PRKN, COL13A1, MLLT1, ZNF710, CCT7, OPA1, POMT1, ERMP1, FN3KRP, MYH10, NARS1, DUS1L, NEUROD4, TEF, SCNN1D, KEL, DRAM1, KRT13, HOXA6, RBM17, SLFN12, ZNF442, FAM110D, TNPO1,
EN2, EMP2, KLK3, TNFRSF25, E2F4, SPRR3, MSX2, OMP, FFAR3, CALML3, NEUROG3, ZBTB32, ST3GAL2, CDH15, KCNG2, PLEKHH3, GIPR, LDHA, HTR5A, CADM4, GPR45, GPR32, RHAG, KCNS3, TRMT9B,
ST6GAL1, BPIFA1, INSRR, SIX1, TSKS, ABCC6, EMC6, FSTL4, ANOS1, BMP6, IL1RAPL1, HTR6, SEC14L4, TNP1, SHCBP1, ARHGEF15, GRAP, GPR68, KAZALD1, GABRA6, SLC22A17, SUSD4, TACR1, SEC14L3, TBX5,
CHRND, FSCN2, PTTG2, PCYT2, SUOX, TONSL, FGF18, HMBS, ETV3, PTDSS1, XRCC3, CSNK1D, ANGPT1, MEOX2, ALOX15, HAPLN2, MED4, LHX5, HLCS, MRM1, GNG5, SIX5, NLGN3, CYB5A, PCYOX1,
EXTL1, SOX21, CPLX2, SORL1, CD244, ADRA1B, ZP2, DENND1A, SEMA3D, EFS, CTSZ, ASCL1, KLHL1, SH3BP1, LRPPRC, AMBN, DDX1, MPI, MAPRE3, ADGRG1, TMEM121, TRAM2, ABCA3, GPR37L1, GFI1B,
MTMR10, STEAP1B, PRAMEF11, RBMY2FP, MFAP2, MAGED2, AKAP5, MCAM, SCTR, PLEKHA4, KPNA3, CYP2A6, PDE7B, HPN, AKT2, AVP, SMARCA1, WFDC2, CENPX, TRPC3, TIMELESS, GPR50, GYPA, BST2, KCNC2,
SFTPC, FGF23, ABCB9, ATXN2L, GNRH2, ALG3, ROS1, GRM1, ABO, GTF2F2, CNGB3, MOS, AQP4, ARHGAP35, ZSCAN9, C22orf31, POLR2H, CC2D2B, PECR, OR3A2, NCOA2, BMP8B, NINJ2, ABCB11, SLC14A1,
ONECUT2, PAX1, NOS1, TMED5, HCRT, GATA1, CRACDL, MSMB, NCOA4, FLRT3, GFRA3, SLC26A1, PPP1R37, KANSL3, NECTIN1, CA5A, MAGEB1, AHSP, NTN1, EHMT1, SEMA6B, WDR91, SCRT1, SUPT20H, COL16A1,
KLK2, ECH1, ARSJ, M6PR, RFX1, INO80D, EIF2AK3, TAOK2, CHAD, CACNA1G, COL18A1, EPAS1, MTNAP1, CDC7, CABP2, PRDM9, GJA5, PTK2, ZNF460, TCEAL4, TNIK, S100A3, MTOR, MRPL12, GBX2,
MGAT3, SLC2A8, DYNLT1, FGF21, CD177, HABP4, NRXN3, PTCD3, GABRG3, KRT4, NUFIP1

Decreased expression (228):
GAS1, HPGD, SLCO4A1, CHIC2, TM4SF4, RASA4, ANXA10, NDUFB4, HAND2-AS1, NUP62CL, SEC61G, SS18L1, KHDC4, CXCL12, DMXL2, RIMBP2, MC4R, TMPRSS4, CYP3A5, KCNN2, TUT7, SIRPA, FGB, PPIEL, INA,
TRMT2B, PDE4DIP, DAPK1, AADAC, CHST4, ATG13, MYO1E, ARL14, CHGA, NPY1R, TPD52L2, NUDT11, NOP53, OSBPL2, TNFAIP8, FA2H, PNRC1, C14orf132, ZNHIT1, MYRF, MAEA, RACK1, ARAP2, TMEM50A, GDPD2,
NFASC, PTPRH, SLC30A3, CYP4F2, DLGAP2, PDE2A, RPL19, TMEM11, TTYH1, CNOT6, MAFB, ITGAM, GRAMD1B, KRT9, BCL2L13, BRD1, MFGE8, MYO7A, GPBP1L1, KBTBD11, MZF1, PBLD, DSP, EFCAB14, CAMK2N1,
GLUD1, CITED2, CRISP1, DPYSL2, CEBPB, PDCD4, TCN1, ALB, IL2RG, SCN3B, PARP6, NOL4, KYNU, HBP1, LGR4, ACVR2B-AS1, POLR1HASP, COL1A1, EIF3F, CDH12, MS4A6A, ANXA13, KIAA0930, RIMS3, MDFIC,
HEPH, TLE4, RASSF2, FH, LAIR1, UGT8, WDFY3, SH2D1A, MT1F, HOXC11, TAF4, COPS3, BLNK, KCNK5, PADI2, IL10RA, CCNI, CLEC11A, RNF44, ELAVL4, APOBEC1, RPL13, PPCS, KRT2, PIK3C2G,
OLAH, GSTA3, NPY5R, DAB2, HSD17B2, FUT9, RAB5A, ZNF189, DPP6, TMEM63A, MAGI1, ELANE, CSF1R, MYB, GPRASP1, UGT2B15, N4BP2L1, IRS2, RBM41, SLC30A1, RPS26, HIRA, KRT20, CCDC30, NT5C2,
PTPRR, SULT4A1, UTP3, CD68, SYT1, ANK2, BET1, NR1H3, PLA2G2D, ELSPBP1, SATB1, C11orf71, TAF7, CD200, TRIM52, RUBCNL, MYT1L, LDB2, HEBP2, ZNF264, COBL, IL18, ADCY2, IRS1, HOXC4,
GRB14, SERPINI2, GLRX, PSEN1, NPIPB3, NAIP, TCAF1, NCKAP1L, MNT, SIRT1, CHGB, CFLAR, GLUD2, MYDGF, SCG5, PLAGL1, ACACB, UCKL1, RBL2, PHF21A, FGF13, EBNA1BP2, RNF130, TUBB4A, NIT1,
ZNF292, RNASE2, PTPRO, ALG13, LYVE1, GFI1, SPIB, TDP2, CLCN5, ATP5ME, KMO, DDT, ADAMTS5, THBS1, TNFRSF9, NEO1, CCSER2, SDC3, RTF2, B3GAT1, RIPOR2, ECM2, IFNA14, SLCO2B1, REG1A,
ZNF506, PLCH1, ULK1

Gene list: BRD-K64317740
